Gene list: GSE199538,GSE199539 0 V 1 ENZALUTAMIDE HUMAN
Species: Homo sapiens
Database: Enrichr library RummaGEO DrugPerturbations 2025
Study: GSE199538, GSE199539
Set type: genes differentially expressed after treatment with a drug or compound
Resource: https://rummageo.com/

Up-regulated or higher (72):
- ABCB11 (ATP binding cassette subfamily B member 11)
- ADAMTS17 (ADAM metallopeptidase with thrombospondin type 1 motif 17)
- ADRA2A (adrenoceptor alpha 2A)
- AMOTL1 (angiomotin like 1)
- ANKRD6 (ankyrin repeat domain 6)
- BARD1 (BRCA1 associated RING domain 1)
- BCL2L11 (BCL2 like 11)
- CCDC82 (coiled-coil domain containing 82)
- CCDC88A (coiled-coil and HOOK domain protein 88A)
- CD55 (CD55 molecule (Cromer blood group))
- CFAP69 (cilia and flagella associated protein 69)
- CHGA (chromogranin A)
- CNGA3 (cyclic nucleotide gated channel subunit alpha 3)
- COL3A1 (collagen type III alpha 1 chain)
- CP (ceruloplasmin)
- CWC15 (CWC15 spliceosome associated protein)
- DAPK1 (death associated protein kinase 1)
- DHRS3 (dehydrogenase/reductase 3)
- DOCK10 (dedicator of cytokinesis 10)
- DSEL (dermatan sulfate epimerase like)
- ECT2 (epithelial cell transforming 2)
- EPB41L2 (erythrocyte membrane protein band 4.1 like 2)
- EPHA5 (EPH receptor A5)
- ETFB (electron transfer flavoprotein subunit beta)
- FGF13 (fibroblast growth factor 13)
- FKBP14 (FKBP prolyl isomerase 14)
- FOXN4 (forkhead box N4)
- GALNTL6 (polypeptide N-acetylgalactosaminyltransferase like 6)
- GAS1 (growth arrest specific 1)
- GOLGA8B (golgin A8 family member B)
- HMGN5 (high mobility group nucleosome binding domain 5)
- LGMN (legumain)
- LRP2 (LDL receptor related protein 2)
- LRRC34 (leucine rich repeat containing 34)
- LRRK2 (leucine rich repeat kinase 2)
- LRRTM4 (leucine rich repeat transmembrane neuronal 4)
- MAP1B (microtubule associated protein 1B)
- MAP6 (microtubule associated protein 6)
- MAT2A (methionine adenosyltransferase 2A)
- MXD3 (MAX dimerization protein 3)
- NCEH1 (neutral cholesterol ester hydrolase 1)
- NETO1 (neuropilin and tolloid like 1)
- NRBP2 (nuclear receptor binding protein 2)
- PCGF5 (polycomb group ring finger 5)
- PEG3 (paternally expressed 3)
- PHGDH (phosphoglycerate dehydrogenase)
- PLEKHH1 (pleckstrin homology, MyTH4 and FERM domain containing H1)
- PRRG4 (proline rich and Gla domain 4)
- PRRX2 (paired related homeobox 2)
- PTCH1 (patched 1)
- QKI (QKI, KH domain containing RNA binding)
- RIN3 (Ras and Rab interactor 3)
- SESN1 (sestrin 1)
- SLC1A4 (solute carrier family 1 member 4)
- SLC24A4 (solute carrier family 24 member 4)
- SMARCA2 (SWI/SNF related BAF chromatin remodeling complex subunit ATPase 2)
- SRSF8 (serine and arginine rich splicing factor 8)
- STEAP1B (STEAP family member 1B)
- TARBP1 (tRNA guanosine 2 -O-methyltransferase TARBP1)
- TGM2 (transglutaminase 2)
- TMEM65 (transmembrane protein 65)
- TPM2 (tropomyosin 2)
- TRAF3IP2 (TRAF3 interacting protein 2)
- TUSC3 (tumor suppressor candidate 3)
- UBR7 (ubiquitin protein ligase E3 component n-recognin 7)
- USP54 (ubiquitin specific peptidase 54)
- USP9Y (ubiquitin specific peptidase 9 Y-linked)
- VCAN (versican)
- VEGFB (vascular endothelial growth factor B)
- WNT5A (Wnt family member 5A)
- ZFP28 (ZFP28 zinc finger protein)
- ZNF470 (zinc finger protein 470)

Down-regulated or lower (52):
ABRACL, ANKRD28, ASCC3, ATG4C, ATOSA, CARMIL1, CDC42SE2, CDH12, CDKN2A, CPED1, DGKB, DNAJC12, EFNB2, ELOVL4, EPHA3, ETV1, FAM135A, FERMT2, GNAI1, GPCPD1, ID3, KCND2, KCNH2, KIF13B, LDOC1,
LGR4, LRP12, METAP2, MOCS1, NEFL, PCDH20, PCDH7, PDIA3, PLEKHA6, PPP3CA, PRKAA1, PRRG1, QSOX1, RBPMS, SEMA6D, SH3BGRL, SH3RF3, SOCS2, SPON2, SPRY1, ST6GAL1, STK26, SYT4, TMEM47, TNFRSF19,
TOP2B, USP15
